Calculated changes fold shrnas samnet, PMC5224708 (Table1)
Homo sapiens, Enrichr library Table Mining of CRISPR Studies

Study: PMC5224708
Set type: hits from tables of published CRISPR screens

Genes (165):
ABHD12B, ACTC1, ADAMTS18, AHCYL1, AKR1D1, ALKBH2, ANKS6, ARL9, ARMCX6, ASRGL1, ASXL2, ATP10B, ATP6AP2, ATP6V1C1, ATXN3, BAG5, BCO1, BICD1, C10orf71, C4orf17, CASP14, CCN6, CCT2, CEBPA, CHM,
COLEC12, CPSF6, CRIPTO, CRNKL1, CTSC, DENND1C, DHDDS, DHRS7C, DHX37, DIAPH3, DNMT3A, DNTT, DOK2, DRD1, DSEL, DVL1, EIF2S3, FAM241A, FCGR3A, FCRL3, FNDC5, FOXO6, FXYD6, GCH1, GIT2,
GLB1L, GLMP, GMPS, GRHL3, GTF3C5, GTPBP10, HDHD5, HMGA2, HOXD3, IDH3A, IL5RA, INAVA, INTS1, IPO11, IQCH, ITGB1BP1, KCNA5, KCTD1, KLF3, KRT77, LAG3, LAP3, LCE3C, LGALS7, LIAT1,
MAD2L1, MATR3, MBTPS2, MCPH1, MED8, MEIS1, MID2, MPZL1, MRO, MRPL13, MRPL37, MTRF1L, MYT1, NDUFS1, NFAT5, NHLRC1, NR3C1, NRARP, NRG2, ODF2, OR13C4, PCBP4, PGLYRP2, PLEKHA5, PLPPR5,
POFUT3, POGZ, POLQ, POLR2B, POLR3GL, PPARG, PPP3CB, PUDP, RAB33A, RASL10A, RCC1, RCOR2, REG1A, RNF11, RPL7, S100A4, SASS6, SCD, SCLT1, SERF1A, SF3A1, SLC29A2, SLC33A2, SLC6A2, SMYD5,
SNTB1, SNTB2, SPATA13, SPC24, SPIRE1, SRP72, STK32B, SURF4, SUZ12, SYNJ2, TDRD7, TFDP1, TGS1, TIGD5, TIMD4, TM7SF3, TMEM156, TMEM165, TMEM176A, TMEM250, TMEM79, TPRKB, TPSG1, TRIM33, TRIM59,
TTLL9, UBE2H, UBE2L6, VCPIP1, YEATS2, ZBTB24, ZBTB4, ZFYVE26, ZKSCAN2, ZNF217, ZNF347, ZNF367, ZNF416, ZNF583, ZNF616
